Gene set: SA-1457169
Species: Homo sapiens
Database: Enrichr library LINCS L1000 Chem Pert Consensus Sigs
Set type: genes differentially expressed after treatment with a drug or compound
Resource: https://maayanlab.cloud/sigcom-lincs/#/Download

Up-regulated or higher (244):
ABAT, ABCA8, ACTA1, ACTA2, ACTB, ACTG2, ADD3, ADGRG2, ADGRG6, ADGRL2, ADH1A, ADH1B, ADH1C, AFM, AGXT, AIM2, AKR1B10, AKR1D1, ALB, ALDH1A1, ALDOB, AMIGO2, ANK3, ANXA10, AOPEP,
APOH, ARMCX1, ATP10D, B4GALT6, BAZ1A, BCHE, BLNK, BMI1, C5, C7, CALCA, CALR, CAMK2N1, CAPN6, CAV1, CBR4, CCNL1, CD302, CD59, CDC20, CDCA4, CDH2, CHEK1, CITED2, CLCA4,
CLEC11A, CLEC2B, CLTB, COBLL1, COMMD8, COTL1, CPB2, CPS1, CRABP1, CSRP1, CST6, CSTA, CTNND1, CTSH, CXCL12, CXCL9, CYB5A, CYP2C18, CYP2E1, CYP3A4, DBI, DDX3Y, DHRS2, DIO1, DNMT1,
DSG3, DUOX1, DUOX2, EFEMP1, EFHD1, EFNA5, EIF1AY, ELANE, EMP2, ENPEP, FABP4, FABP5, FBXO5, FGA, FGB, FGF9, FGG, FGL1, FLI1, FMO2, FMO3, FMO5, GABRP, GAS1, GATM,
GBP1, GC, GCH1, GLDC, GLS, GPNMB, GPRASP1, GRK5, HACD3, HAS2, HGF, HOXC6, HPD, HPGD, HS3ST1, HSD17B2, HSD17B6, HSPA2, HYAL1, ICAM1, IDI1, IGFBP1, INHBE, IQGAP2, ITIH2,
KDM5D, KDSR, KIF11, KLHL21, KRT13, KRT15, KRT5, KRT81, LEPR, LIMCH1, LPCAT1, LRRC49, LSM5, LY6D, MATN2, MDFIC, MGP, MIA, MKNK2, MNAT1, MPDZ, MPO, MS4A1, MT1G, MT1HL1,
MT1X, NAA16, NDN, NPY1R, NRN1, NSG1, NTS, NUP153, NUPR1, OGN, OLFML3, P4HA1, PAH, PAN2, PAPPA, PAX5, PCGF2, PCLAF, PEG3, PGAP1, PHF11, PLAC8, PLCG2, PLS3, PLSCR4,
PON3, POU2AF1, PPP1R3C, PROM1, PSCA, PTPN13, PXDN, RBP1, RHCG, RIPOR2, RNF128, RNF167, RPA3, RPS4Y1, S100A2, SAA4, SCEL, SCML1, SCPEP1, SERPINA3, SERPINB3, SERPINB4, SERPINB9, SERPIND1, SETBP1,
SFRP1, SLC19A2, SLC1A1, SLC6A14, SLC75A1, SMARCA1, SMC5, SMCHD1, SOX11, SPART, SPON2, SRC, SRD5A1, SRSF1, STK26, SUSD4, TBC1D1, TBC1D9, TCEAL2, TCF7L1, TFPI, TFPI2, TGFBR3, THBD, THSD7A,
TM4SF4, TMEM45A, TMPRSS11D, TP63, TPM2, TRA2A, TSPOAP1, TSPYL4, TSPYL5, TUSC3, TXNDC9, UBE2N, UBL3, UGP2, UGT2B28, USP9Y, VAMP5, ZBTB1, ZNF516

Down-regulated or lower (239):
ABCB6, ABCG1, ACOT13, ACSL1, ADAM12, ADGRE2, AGAP1, AGR2, AKR1C3, ALOX5AP, ANGPTL2, AOC1, AP2B1, APLP1, APOLD1, AREG, ARHGEF3, ARL4A, ARMCX3, ARPP19, ASNS, ASRGL1, ATF3, ATP5PD, BCL2L1,
BIK, BRD4, BTG2, C1QA, C3, C3AR1, CA2, CBFA2T3, CCL20, CD14, CD163, CD53, CD9, CDC25B, CEACAM5, CEMIP, CFB, CHN2, CHST15, CHST2, CKB, CLDN10, CLDN3, CLU, COL15A1,
COMP, CORO1C, CPB1, CPE, CRK, CSNK2A2, CTSL, CTSV, DCLK1, DDX10, DLD, DPYSL3, EFNB2, EGR3, ELN, EMC3, EMP3, ENC1, ENO2, EPCAM, EPHA3, EPHA4, EPHB6, ERC1, EVI2A,
F13A1, FAM107A, FCGR2A, FEZ1, FILIP1L, FPR1, FUCA1, G6PD, GAB2, GALNT12, GALNT6, GATAD2A, GFAP, GMFG, GMPR, GOLM1, GPM6A, GPX4, GREM1, GRIA2, HBD, HIRA, HLA-DRA, HOXB13, HSPA6,
IER5, IGF1, IL27RA, IL7R, IPO13, IRS2, KCNJ2, KIF3B, KLF1, KLF13, KLK11, LAGE3, LAPTM5, LEF1, LGALS3BP, LIF, LMO4, LRIG1, LRP8, LRRN3, MAF, MAGEB2, MAN2B1, MAP7, MCF2L,
MCUR1, MICAL2, MID1IP1, MKNK1, MLLT3, MMD, MN1, MRTFB, MS4A6A, MSLN, MUC16, MUC5B, NACC2, NAMPT, NANS, NCOA2, NCOA6, NDUFA8, NEO1, NEU1, NFE2, NR4A2, NRCAM, ODC1, PARP2,
PCSK1, PDE4A, PDGFC, PDP1, PDZK1IP1, PEA15, PELI1, PGGHG, PLA2G15, PLAGL2, PLD3, PLTP, PMP22, PNMA1, PNOC, PPOX, PRDX2, PRDX4, PRKCB, PRUNE2, PTP4A3, PTPRN2, QPRT, REEP1, RELB,
RESF1, RETREG2, RGCC, RGS1, RGS2, RNASE6, RNF19B, S100A6, SAT1, SATB2, SCD, SCG5, SCGB2A1, SERPINE2, SFRP4, SH3BP4, SHTN1, SLC11A1, SLC16A6, SLC1A3, SLC26A2, SLC6A8, SLC7A11, SMC1A, SMYD3,
SOX9, SPARCL1, SPON1, SRGN, SSX1, STAT3, STXBP2, STXBP6, SULF1, SYNGR2, TAPBPL, TATDN2, TCF7, TIMP1, TKTL1, TLK2, TM2D3, TM9SF3, TMC5, TMEM158, TMEM176B, TNFSF9, TPSAB1, TPSB2, TREM1,
TRIB2, TRIM13, TRIP6, TSC22D1, TSPAN12, TSPAN6, VWF, WFDC1, YTHDF1, ZBTB18, ZFP36L2, ZKSCAN1, ZMAT3, ZNF430
